pyrvinium-978
Homo sapiens, Harmonizome dataset CMAP Signatures of Differentially Expressed Genes for Small Molecules

Set type: small molecule perturbation
Association: gene-small molecule associations by differential expression of gene following small molecule perturbation
Measurement: gene expression by microarray

Increased expression (100):
- ACTA2 (actin alpha 2, smooth muscle)
- ADM (adrenomedullin)
- AKR1D1 (aldo-keto reductase family 1 member D1)
- AMOTL2 (angiomotin like 2)
- AMPD1 (adenosine monophosphate deaminase 1)
- ANXA1 (annexin A1)
- AREG (amphiregulin)
- ARHGEF2 (Rho/Rac guanine nucleotide exchange factor 2)
- ARPIN (actin related protein 2/3 complex inhibitor)
- ATF3 (activating transcription factor 3)
- BBC3 (BCL2 binding component 3)
- BHLHE40 (basic helix-loop-helix family member e40)
- BTG2 (BTG anti-proliferation factor 2)
- CCNG2 (cyclin G2)
- CD55 (CD55 molecule (Cromer blood group))
- CDK12 (cyclin dependent kinase 12)
- CDKN1A (cyclin dependent kinase inhibitor 1A)
- CHAC1 (ChaC glutathione specific gamma-glutamylcyclotransferase 1)
- CHKB (choline kinase beta)
- CTTN (cortactin)
- DDIT3 (DNA damage inducible transcript 3)
- DDIT4 (DNA damage inducible transcript 4)
- DIAPH1 (diaphanous related formin 1)
- DMPK (DM1 protein kinase)
- E2F4 (E2F transcription factor 4)
- EGR1 (early growth response 1)
- EPHA2 (EPH receptor A2)
- ETS2 (ETS proto-oncogene 2, transcription factor)
- ETV5 (ETS variant transcription factor 5)
- FAS (Fas cell surface death receptor)
- FBLN1 (fibulin 1)
- FOSL1 (FOS like 1, AP-1 transcription factor subunit)
- FOXO1 (forkhead box O1)
- FURIN (furin, paired basic amino acid cleaving enzyme)
- FUT1 (fucosyltransferase 1 (H blood group))
- FYN (FYN proto-oncogene, Src family tyrosine kinase)
- GADD45A (growth arrest and DNA damage inducible alpha)
- GADD45B (growth arrest and DNA damage inducible beta)
- GGA1 (golgi associated, gamma adaptin ear containing, ARF binding protein 1)
- GPR87 (G protein-coupled receptor 87)
- GRB10 (growth factor receptor bound protein 10)
- GTPBP2 (GTP binding protein 2)
- HDAC11 (histone deacetylase 11)
- ICAM1 (intercellular adhesion molecule 1)
- IL17RA (interleukin 17 receptor A)
- INHBE (inhibin subunit beta E)
- JUND (JunD proto-oncogene, AP-1 transcription factor subunit)
- KLF9 (KLF transcription factor 9)
- KLHL24 (kelch like family member 24)
- LIF (LIF interleukin 6 family cytokine)
- LPIN1 (lipin 1)
- LPXN (leupaxin)
- MAFF (MAF bZIP transcription factor F)
- MAP1B (microtubule associated protein 1B)
- MAP1S (microtubule associated protein 1S)
- MDM2 (MDM2 proto-oncogene)
- MMRN2 (multimerin 2)
- MTRF1L (mitochondrial translation release factor 1 like)
- N4BP2L2 (NEDD4 binding protein 2 like 2)
- NBR2 (neighbor of BRCA1 lncRNA 2)
- NFIL3 (nuclear factor, interleukin 3 regulated)
- NOTCH1 (notch receptor 1)
- NUPR1 (nuclear protein 1, transcriptional regulator)
- OPTN (optineurin)
- PCDH1 (protocadherin 1)
- PCK2 (phosphoenolpyruvate carboxykinase 2, mitochondrial)
- PHLDA1 (pleckstrin homology like domain family A member 1)
- PLAU (plasminogen activator, urokinase)
- PMAIP1 (phorbol-12-myristate-13-acetate-induced protein 1)
- PNRC1 (proline rich nuclear receptor coactivator 1)
- PPP1R15A (protein phosphatase 1 regulatory subunit 15A)
- RAB32 (RAB32, member RAS oncogene family)
- RASGRP1 (RAS guanyl releasing protein 1)
- RNF19B (ring finger protein 19B)
- RPL5 (ribosomal protein L5)
- SAMD4A (sterile alpha motif domain containing 4A)
- SESN1 (sestrin 1)
- SLC7A11 (solute carrier family 7 member 11)
- SLC7A2 (solute carrier family 7 member 2)
- SMAD3 (SMAD family member 3)
- SOX13 (SRY-box transcription factor 13)
- SPINK5 (serine peptidase inhibitor Kazal type 5)
- SPOCK2 (SPARC (osteonectin), cwcv and kazal like domains proteoglycan 2)
- STAG3L1 (STAG3 cohesin complex component like 1 (pseudogene))
- TAF1C (TATA-box binding protein associated factor, RNA polymerase I subunit C)
- TES (testin LIM domain protein)
- TFE3 (transcription factor binding to IGHM enhancer 3)
- TGFB2 (transforming growth factor beta 2)
- TLR2 (toll like receptor 2)
- TNFAIP3 (TNF alpha induced protein 3)
- TNFRSF10B (TNF receptor superfamily member 10b)
- TNK1 (tyrosine kinase non receptor 1)
- TRIB3 (tribbles pseudokinase 3)
- TSC22D3 (TSC22 domain family member 3)
- UTY (ubiquitously transcribed tetratricopeptide repeat containing, Y-linked)
- VEGFA (vascular endothelial growth factor A)
- VLDLR (very low density lipoprotein receptor)
- ZNF205 (zinc finger protein 205)
- ZNF580 (zinc finger protein 580)
- ZNF606 (zinc finger protein 606)

Decreased expression (99):
- ABHD10 (abhydrolase domain containing 10, depalmitoylase)
- ACKR3 (atypical chemokine receptor 3)
- ACTR8 (actin related protein 8)
- AKAP12 (A-kinase anchoring protein 12)
- AMD1 (adenosylmethionine decarboxylase 1)
- AP1S1 (adaptor related protein complex 1 subunit sigma 1)
- ARMCX1 (armadillo repeat containing X-linked 1)
- ASF1B (anti-silencing function 1B histone chaperone)
- ASPHD1 (aspartate beta-hydroxylase domain containing 1)
- ASTE1 (asteroid structure-specific endonuclease 1)
- ATAD5 (ATPase family AAA domain containing 5)
- ATP7B (ATPase copper transporting beta)
- B3GNT1
- BMP4 (bone morphogenetic protein 4)
- BRINP3 (BMP/retinoic acid inducible neural specific 3)
- C9orf40 (chromosome 9 open reading frame 40)
- CA2 (carbonic anhydrase 2)
- CCDC15 (coiled-coil domain containing 15)
- CCNE1 (cyclin E1)
- CCNE2 (cyclin E2)
- CDC6 (cell division cycle 6)
- CDKN2C (cyclin dependent kinase inhibitor 2C)
- CEBPA (CCAAT enhancer binding protein alpha)
- CNPY3 (canopy FGF signaling regulator 3)
- COL4A5 (collagen type IV alpha 5 chain)
- CTSV (cathepsin V)
- CYP26A1 (cytochrome P450 family 26 subfamily A member 1)
- DENND1B (DENN domain containing 1B)
- DHRS11 (dehydrogenase/reductase 11)
- DHX57 (DExH-box helicase 57)
- DNAJC22 (DnaJ heat shock protein family (Hsp40) member C22)
- DRC8 (dynein regulatory complex subunit 8)
- DTL (denticleless E3 ubiquitin protein ligase adapter)
- E2F8 (E2F transcription factor 8)
- EFHD2 (EF-hand domain family member D2)
- EGLN3 (egl-9 family hypoxia inducible factor 3)
- ENTPD7 (ectonucleoside triphosphate diphosphohydrolase 7)
- EPM2AIP1 (EPM2A interacting protein 1)
- ERCC6L (ERCC excision repair 6 like DNA helicase)
- FAM50B (family with sequence similarity 50 member B)
- FPGT (fucose-1-phosphate guanylyltransferase)
- GJA1 (gap junction protein alpha 1)
- GPR19 (G protein-coupled receptor 19)
- GRWD1 (glutamate rich WD repeat containing 1)
- GUSBP3 (GUSB pseudogene 3)
- H2AC8 (H2A clustered histone 8)
- H2BC8 (H2B clustered histone 8)
- H2BC9 (H2B clustered histone 9)
- H3C8 (H3 clustered histone 8)
- HIRA (histone cell cycle regulator)
- HMGB3P1 (high mobility group box 3 pseudogene 1)
- IGFLR1 (IGF like family receptor 1)
- IMP3 (IMP U3 small nucleolar ribonucleoprotein 3)
- KIFC1 (kinesin family member C1)
- KLHL27 (kelch like family member 27)
- LGR4 (leucine rich repeat containing G protein-coupled receptor 4)
- LMNB1 (lamin B1)
- LPCAT1 (lysophosphatidylcholine acyltransferase 1)
- MAGEH1 (MAGE family member H1)
- MCM10 (minichromosome maintenance 10 replication initiation factor)
- METTL2B (methyltransferase 2B, tRNA N3-cytidine)
- MINDY1 (MINDY lysine 48 deubiquitinase 1)
- MLLT11 (MLLT11 transcription factor 7 cofactor)
- MOSPD3 (motile sperm domain containing 3)
- MRPL17 (mitochondrial ribosomal protein L17)
- NAP1L2 (nucleosome assembly protein 1 like 2)
- NAT1 (N-acetyltransferase 1)
- NBEAL2 (neurobeachin like 2)
- NCS1 (neuronal calcium sensor 1)
- NETO2 (neuropilin and tolloid like 2)
- NKAIN1 (sodium/potassium transporting ATPase interacting 1)
- NME6 (NME/NM23 nucleoside diphosphate kinase 6)
- ORC1 (origin recognition complex subunit 1)
- PARD6A (par-6 family cell polarity regulator alpha)
- PCF11 (PCF11 cleavage and polyadenylation factor subunit)
- PIK3R1 (phosphoinositide-3-kinase regulatory subunit 1)
- PMP22 (peripheral myelin protein 22)
- PPP1R3C (protein phosphatase 1 regulatory subunit 3C)
- PPP4R3B (protein phosphatase 4 regulatory subunit 3B)
- PRR15L (proline rich 15 like)
- PUS7L (pseudouridine synthase 7 like)
- PYCR3 (pyrroline-5-carboxylate reductase 3)
- RAB8B (RAB8B, member RAS oncogene family)
- RAD51AP1 (RAD51 associated protein 1)
- RANBP6 (RAN binding protein 6)
- RARS1 (arginyl-tRNA synthetase 1)
- RPA2 (replication protein A2)
- SAXO6 (stabilizer of axonemal microtubules 6)
- SMCO4 (single-pass membrane protein with coiled-coil domains 4)
- SUV39H2 (SUV39H2 histone lysine methyltransferase)
- TBCC (tubulin folding cofactor C)
- TIMM22 (translocase of inner mitochondrial membrane 22)
- TOE1 (target of EGR1, exonuclease)
- TPST2 (tyrosylprotein sulfotransferase 2)
- TRAM2 (translocation associated membrane protein 2)
- UTP3 (UTP3 small subunit processome component)
- VANGL1 (VANGL planar cell polarity protein 1)
- ZNF778 (zinc finger protein 778)
- ZNF813 (zinc finger protein 813)
